Gene list: cefotiam-6762
Species: Homo sapiens
Database: Harmonizome dataset CMAP Signatures of Differentially Expressed Genes for Small Molecules
Set type: small molecule perturbation
Association: gene-small molecule associations by differential expression of gene following small molecule perturbation
Measurement: gene expression by microarray

Increased expression (100):
A1CF, ACVR1B, ADAM12, ANKRD12, ARID3A, ARL2BP, AURKA, BCL11B, BMP8B, BNC1, BTG2, CACNB1, CACNG4, CD53, CD58, CD6, CFAP410, CTSS, CTSZ, DCTN1, DHRS7, DKFZP434C153, DPF3, DYRK1B, EEF1D,
EEF1E1, EFR3B, EGFL7, EIF5B, EMSY, ERAP1, EREG, EZR, FAM131B, FBXO11, FGF1, GABRR2, GPATCH4, GRSF1, GUK1, GYPA, H4C6, HECW1, HSP90B1, HTR1F, IER3IP1, ITGB1, KCNAB1, KCNIP2, KHDRBS1,
KIF25-AS1, KLRB1, KRAS, LGALS8, MCOLN3, MEF2D, MMP9, MRM1, MRPS18C, MYL4, NEB, NUCKS1, OAZ3, OR1G1, OR7A5, PEX5L, PGK1, PLPPR4, POU6F1, PPP5C, PTPN1, RARB, RETREG1, RGS10, RHEB,
RPAIN, RPL10, RPL13, RPL14, RPLP2, RPS11, RPS3A, RUBCNL, S100A13, SLC16A3, SLC25A21, SYT2, TK2, TM6SF1, TRAM1, TWF1, VDAC3, VDR, YIPF4, ZBTB20, ZC3H7B, ZFAND5, ZNF287, ZNF639, ZNF79

Decreased expression (96):
IGFBP4 NABP2 USP5 ABHD17B TINAGL1 OPA3 IL36RN SCARA3 MYH15 PCDH12 B3GNT2 MFGE8 GRM4 GOLGA8B APOBEC3C DSPP OSBP2 MAZ PRICKLE3 PAX9 H2BC15 MBTPS2 ZNF778 HSPB6 CAMKMT
LRRK1 PIM2 SND1-IT1 CPZ TBC1D17 IPO8 HELZ ASAP1 GMPR NTSR1 SLC5A2 LINS1 ATAD5 ERMAP ULBP2 SCIN PRSS8 YY2 CASS4 RAPGEFL1 MYL9 ARHGEF1 AXIN1 ZNF222 CBX8
PPDPF TBL1XR1 AFAP1 TSKU TAF4B HDAC11 RABEP1 SMPDL3B EYA3 CENPO SCYL2 FBXL15 BTBD2 LY6D GTPBP2 CLDN1 HSPA1L HDAC7 PTPRS DIXDC1 HNRNPA3P1 CDK6 CORO1A PPP2R3B RASSF8
TOM1 FRS2 R3HCC1L FAM168B NUS1P3 NRSN2 ADAM23 MYLIP CALCOCO1 CCNJL FKBP5 TLN1 SENP2 ANXA2P3 CHM TRPV6 ATP1A3 EXOC5 RAB3A PKM CWF19L1
